Organism: Mus musculus
Source: Enrichr library HDSigDB Mouse 2021
Set type: gene signatures collected for Huntington's disease research
Resource: https://www.hdinhd.org/

Genes (11):
Adm, Aim2, Ccdc68, Chrna2, Epn3, Gabrd, Hapln1, Kcna1, Lhx2, Pvalb, Ttk

Gene set: Markers Of Cuneate Nucleus In Myelencephalon PMID22996553
Study: PMID:22996553
